# CPC013 PC3 24H-BRD-K86761848-10.0

Organism: Homo sapiens
Source: Enrichr library LINCS L1000 Chem Pert
Set type: genes differentially expressed after treatment with a drug or compound
Resource: https://clue.io/

Up-regulated or higher (28):
ADSL ALDH3A2 APOE ASRGL1 C2CD5 CTRB2 DCAF11 EMC7 EPOR FAM234B GRID2 GTSE1 GYS1 HSD17B11 IGFBP1 INF2 ITGA4 JUN KIF2C MAIP1 MNAT1 MVB12B PRKAG2 PTK2B PTPRC
SMC1A TRIM13 UBQLN2

Down-regulated or lower (26):
- ZC2HC1C (zinc finger C2HC-type containing 1C)
- DEGS1 (delta 4-desaturase, sphingolipid 1)
- AXIN1 (axin 1)
- STAT5B (signal transducer and activator of transcription 5B)
- DR1 (down-regulator of transcription 1)
- ANKRA2 (ankyrin repeat family A member 2)
- GMIP (GEM interacting protein)
- CADM4 (cell adhesion molecule 4)
- DNAJC1 (DnaJ heat shock protein family (Hsp40) member C1)
- OXCT1 (3-oxoacid CoA-transferase 1)
- ADAM5 (ADAM metallopeptidase domain 5 (pseudogene))
- GFI1B (growth factor independent 1B transcriptional repressor)
- BCKDHB (branched chain keto acid dehydrogenase E1 subunit beta)
- COA1 (cytochrome c oxidase assembly factor 1)
- AMH (anti-Mullerian hormone)
- BBS4 (Bardet-Biedl syndrome 4)
- PTMA (prothymosin alpha)
- ASB1 (ankyrin repeat and SOCS box containing 1)
- DDX5 (DEAD-box helicase 5)
- PSME2 (proteasome activator subunit 2)
- GPLD1 (glycosylphosphatidylinositol specific phospholipase D1)
- NR4A2 (nuclear receptor subfamily 4 group A member 2)
- DUSP3 (dual specificity phosphatase 3)
- TIMM17B (translocase of inner mitochondrial membrane 17B)
- DKC1 (dyskerin pseudouridine synthase 1)
- DTNB (dystrobrevin beta)
